Experiment: HSF1 KD HUMAN GSE3697 CREEDSID GENE 783 DOWN
Species: Homo sapiens
Database: ChEA3 benchmark signatures
Content: genes that go down after a single transcription factor is knocked out, knocked down or overexpressed (GEO study)

Genes (330):
PLCL1, ITPR1, MAN2A1, ST3GAL1, GNAL, H2AC19, IQGAP2, CCN5, COL15A1, FZD7, GLCE, PPARGC1A, ID2, BST2, TNFAIP3, BDKRB1, ATXN10, PCSK1, LPL, EPHA7, ALDH3A2, SORL1, HSPA1B, HSPB1, MRPL18,
PAQR4, PROS1, SYNJ2BP, PCBD1, LAMP3, PDE1A, MAOB, NUDT9, DAB2, EGR2, ZBTB38, SLCO4A1, SLC16A7, AHSA1, CD82, BCOR, USPL1, FKBP4, CCDC121, FBXO4, BBX, BMP4, CD83, P4HA2, PAPPA,
NOTCH1, MEOX1, BAG3, EIF2AK2, TXNIP, MORC4, ADAT1, ITFG1, MICB, CYP24A1, FBXL4, TFPI2, MTARC1, WDR18, BET1, POLR2G, CHEK1, MTMR9, RBPJ, P4HA1, STIP1, STBD1, ZSCAN26, TM7SF3, SLC5A3,
TMT1A, KLHL25, PDE4B, H2BC21, NELL2, SPAG16, DUSP22, AGA, DNAJB1, PLAC8, TUBB6, CCL2, CUEDC1, KPNA6, CIRBP, ANOS1, RGCC, KLHL26, NPTX1, HSPA6, AZIN1, FNIP1, RGS2, PRRG4, PSMB9,
ABCB4, H2AC6, FBLN5, CFH, SETBP1, TRIM26, STK32B, H2AC25, CPT2, CRIP2, PLPP3, FAM20B, SNAP25, GJA1, WFDC1, ID1, FARP1, SLC11A2, MSRB2, ATM, TSPYL4, EOGT, PRKD2, TOP2A, ANKRD11,
PLSCR4, PUS3, TMEM97, LMAN2L, DUSP6, KLF13, ENO3, NINJ2, B9D1, HSPH1, PRPF40A, SLPI, PIEZO2, TMOD1, SERPINI1, AOX1, TNFRSF11B, SERPINH1, EGR1, SESN1, OAS1, RBM41, KCNK3, ZNF423, CSRP2,
ETNPPL, MACROD1, PDE8B, PPP1R15A, SLC1A1, CCNG2, GINS4, ATP9A, CD46, ZCCHC2, HSPA1L, ATP6V1A, C1S, ETFB, TCEA2, CYP1B1, DNAJA4, ALX1, ACSL3, GTF2H3, ARG2, FOS, PLEKHA1, ZC3HAV1, TMEM43,
TGFBR3, CRLF1, MAN1A1, AQP1, ISG15, GNB1, TMEM260, SLC26A2, KCTD12, SDC4, MGST2, PCDHA1, ABCB1, KLRC3, GLG1, SV2B, ZFP36, TRMT2B, SASH1, CETN2, UGT8, HSPA1A, TENT5A, UBE2G2, RETREG1,
ANKMY2, CBY1, IFI44L, ALDH3A1, TACC1, LXN, GPM6B, H3C10, CRYAB, IFIT1, ZNF573, ZNF473, ADM, FAM8A1, ROR2, NMB, TWF1, SQOR, SH3GL2, OSBPL1A, UBXN7, GCHFR, HSPB8, CENPU, CYFIP2,
DOCK1, MALL, RHOBTB1, GOLIM4, APOBEC3B, CHRNA5, MLLT11, ZCCHC24, SELENBP1, AKR7A2, SPTSSA, UNC119B, SH3BP5, DEPTOR, HELLS, SLC17A5, RABAC1, VAV3, CLIC2, RIMS1, GFPT2, TCTN1, GSTA4, PLOD1, XPC,
COL3A1, VGLL4, CAMK1D, MTUS1, ZMAT3, TMEM47, IER5, PARP1, MTUS2, MSX1, HBA1, GLT8D2, ZKSCAN1, PITPNC1, TIMM9, ENGASE, OLFM1, NFIC, CGA, ST13, PRUNE2, TSPAN9, DUSP2, SELENOW, PRAME,
DCN, IFITM1, PLAT, PCYOX1, MCCC1, IL7R, HCP5, HSPA4L, FGF12, MYO5C, GAMT, CCN3, GTPBP8, DNAJB4, A2M, MGMT, PC, ULBP2, HSD17B7, ID3, MBOAT7, TTC3, MTMR11, HSF1, NKRF,
UBE2Z, ANGPT1, ANKRA2, S100A3, PPP2R1B, MRPS10, TUBA1A, TBX3, COL4A4, DPM3, CCNO, WASHC4, CDC45, IL1R1, DHTKD1, SMAD5, H4C3, GLRX, FAF2, HPD, KLRC1, CKAP4, KCTD20, NAA15, DCTN4,
ASPH, KITLG, XK, ZNF227, PDK4
